# CRCGN013_HEPG2_24H:B08

Organism: Homo sapiens
Source: Harmonizome dataset Carcinogenome Chemical Perturbation Carcinogenicity Signatures
Set type: small molecule perturbation
Association: gene-small molecule perturbation associations by differential expression of gene following small molecule perturbation
Measurement: gene expression by L1000 assay

tamoxifen 10.29 um perturbation at 24 h in HEPG2 (Carcinogenome)

Increased expression (57):
- ALDOC (aldolase, fructose-bisphosphate C)
- TRIB3 (tribbles pseudokinase 3)
- HMGCR (3-hydroxy-3-methylglutaryl-CoA reductase)
- MTERF3 (mitochondrial transcription termination factor 3)
- FDFT1 (farnesyl-diphosphate farnesyltransferase 1)
- CHMP6 (charged multivesicular body protein 6)
- HLA-DMA (major histocompatibility complex, class II, DM alpha)
- ELOVL6 (ELOVL fatty acid elongase 6)
- ABCC5 (ATP binding cassette subfamily C member 5)
- SOAT2 (sterol O-acyltransferase 2)
- NSDHL (NAD(P) dependent 3-beta-hydroxysteroid dehydrogenase NSDHL)
- MLLT11 (MLLT11 transcription factor 7 cofactor)
- SNAP25 (synaptosome associated protein 25)
- LRP10 (LDL receptor related protein 10)
- NUDT9 (nudix hydrolase 9)
- GNAI1 (G protein subunit alpha i1)
- CDC45 (cell division cycle 45)
- HMOX1 (heme oxygenase 1)
- NOSIP (nitric oxide synthase interacting protein)
- IDE (insulin degrading enzyme)
- DDIT4 (DNA damage inducible transcript 4)
- HMGCS1 (3-hydroxy-3-methylglutaryl-CoA synthase 1)
- TCTN1 (tectonic family member 1)
- TMEM97 (transmembrane protein 97)
- ABCB6 (ATP binding cassette subfamily B member 6 (LAN blood group))
- E2F2 (E2F transcription factor 2)
- ANKRD10 (ankyrin repeat domain 10)
- PRKCH (protein kinase C eta)
- STXBP2 (syntaxin binding protein 2)
- ABHD4 (abhydrolase domain containing 4, N-acyl phospholipase B)
- PCK2 (phosphoenolpyruvate carboxykinase 2, mitochondrial)
- MINDY1 (MINDY lysine 48 deubiquitinase 1)
- STAP2 (signal transducing adaptor family member 2)
- PHGDH (phosphoglycerate dehydrogenase)
- WASF3 (WASP family member 3)
- CCL2 (C-C motif chemokine ligand 2)
- SLC2A6 (solute carrier family 2 member 6)
- MSMO1 (methylsterol monooxygenase 1)
- PPP1R13B (protein phosphatase 1 regulatory subunit 13B)
- SQSTM1 (sequestosome 1)
- DDX42 (DEAD-box helicase 42)
- ECH1 (enoyl-CoA hydratase 1)
- ZNF318 (zinc finger protein 318)
- RRAGA (Ras related GTP binding A)
- CTSL (cathepsin L)
- CEBPZ (CCAAT enhancer binding protein zeta)
- DHCR24 (24-dehydrocholesterol reductase)
- SCD (stearoyl-CoA desaturase)
- SQLE (squalene epoxidase)
- APP (amyloid beta precursor protein)
- AARS1 (alanyl-tRNA synthetase 1)
- IDI1 (isopentenyl-diphosphate delta isomerase 1)
- TREM1 (triggering receptor expressed on myeloid cells 1)
- MTHFD2 (methylenetetrahydrofolate dehydrogenase (NADP+ dependent) 2, methenyltetrahydrofolate cyclohydrolase)
- DHCR7 (7-dehydrocholesterol reductase)
- CALCOCO1 (calcium binding and coiled-coil domain 1)
- SULT1A2 (sulfotransferase family 1A member 2)

Decreased expression (36):
- SLC35F2 (solute carrier family 35 member F2)
- NRIP1 (nuclear receptor interacting protein 1)
- POLR2I (RNA polymerase II subunit I)
- DNM1L (dynamin 1L)
- TOMM34 (translocase of outer mitochondrial membrane 34)
- TUBB6 (tubulin beta 6 class V)
- DUSP6 (dual specificity phosphatase 6)
- ZNF586 (zinc finger protein 586)
- LDHD (lactate dehydrogenase D)
- KDM3A (lysine demethylase 3A)
- CRELD2 (CRELD disulfide isomerase 2)
- TARBP1 (tRNA guanosine 2 -O-methyltransferase TARBP1)
- ABCF1 (ATP binding cassette subfamily F member 1)
- CNDP2 (carnosine dipeptidase 2)
- TMEM109 (transmembrane protein 109)
- IER3 (immediate early response 3)
- PSMD2 (proteasome 26S subunit ubiquitin receptor, non-ATPase 2)
- TOR1A (torsin family 1 member A)
- CCNB2 (cyclin B2)
- PLK1 (polo like kinase 1)
- CDC20 (cell division cycle 20)
- CCP110 (centriolar coiled-coil protein 110)
- ZNF274 (zinc finger protein 274)
- PCNA (proliferating cell nuclear antigen)
- TBCB (tubulin folding cofactor B)
- LSM6 (LSM6 homolog, U6 small nuclear RNA and mRNA degradation associated)
- EDN1 (endothelin 1)
- CAB39 (calcium binding protein 39)
- PDCD5 (programmed cell death 5)
- REEP5 (receptor accessory protein 5)
- CRK (CRK proto-oncogene, adaptor protein)
- MYCBP (MYC binding protein)
- S100A4 (S100 calcium binding protein A4)
- NVL (nuclear VCP like)
- LSM14A (LSM14A mRNA processing body assembly factor)
- MAP4K4 (mitogen-activated protein kinase kinase kinase kinase 4)
